# 28d CFB

Organism: Rattus norvegicus
Source: Enrichr library TG GATES 2020
Set type: genes differentially expressed in rat or human cells and tissues after a compound
Resource: https://toxico.nibiohn.go.jp/english/

Genes (615):
Abca8, Abca8a, Abcb1a, Abcb8, Abcc2, Abcg1, Abcg2, Abcg5, Abcg8, Abhd1, Abhd2, Abhd4, Abhd5, Abhd6, Abtb3, Acaa2, Acaca, Acacb, Acad11, Acadl, Acadvl, Acat1, Dap, Acbd6, Acly,
Acmsd, Aco1, Aco2, Acot1, Acot2, Acot8, Acot9, Acp3, Acsf2, Acsl3, Acyp2, Adam15, Adam22, Adh1c, Adh4, Adig, Afg1l, Ahsa1, Aig1, Akap7, Akr1c1, Akr7a3, Alcam, Aldh1a1, Aldh1b1,
Aldh1l1, Aldh1l2, Aldh5a1, Alg8, Amh, Ankrd13c, Ano6, Anxa7, Ap3s2, Apcs, Apeh, Apoa4, Apobec1, Apom, APOO-PS, Apool, Aqp11, Aqp3, Aqp7, Arhgap6, Arhgef28, Arl13b, Arrdc4, Asah2, Asb5,
Asns, Aspg, Atf5, Atp2b2, Aurka, B3gnt2, Bbs2, Bbs4, Bbs5, Bche, Bcl2l11, Bcl2l14, Bhlhe40, Blvra, Bmp8a, Bola3, C19h1orf198, C1rl, C1S1, C20h6orf136, C8h11orf65, Ca3, Cacna2d3, Cacybp, Calr3,
Casp4, Cav2, Cbx1, Ccdc77, Ccdc80, Ccdc90b, Ccnb1, Ccnb2, Ccnd1, Cct8, Cd200, Cd46, Cd47, Cd63, Cd99, Cdk10, Cdkn2aip, Cds1, Cep104, Ces1c, Cfap36, Cfd, Cfi, Cga, Chchd3,
Chchd6, Chek1, Chpt1, Chrna2, Cidea, Clec2d2l2, Clec4f, Cln3, Clybl, Cmss1, Coa5, Commd6, Coq5, Coq7, Cox15, Cox5a, Cpt1b, Crat, Crispld2, Crot, Cryl1, Csrp1, Cul3, Cul4b, Cxadr,
Cxcl12, Cxcl13, Cxhxorf38, Cyb5b, Cyfip2, Cyp17a1, Cyp1a2, Cyp20a1, Cyp2j3, Cyp2j4, Cyp2t1, Cyp3a9, Cyp4a1, Cyp4a3, Cyp4a8, Cyyr1, Dab1, Dapk2, Ddah1, Ddhd1, Ddhd2, Decr1, Decr2, Dennd1b, Dguok,
Dhdds, Dhrs4, Dimt1, Dio1, Dld, Dmac2l, Dnaaf9, Dnajc15, Dnase2b, Dpp4, Dpt, Dpy19l3, Dtd1, Dtymk, Dync1li1, Ech1, Echdc1, Eci1, Ect2, Ehhadh, Eif4ebp3, Elapor1, Elovl2, Elovl6, Emc2,
Emc9, Epb41l1, Epcam, Epha3, Ephx2, Esr1, Etfbkmt, Etfdh, Etv6, Extl1, Fabp3, Fabp5, Fabp7, Fads1, Fads2, Fam13c, Fasn, Fbn1, Fbxl4, Fcna, Fdps, Fer1l5, Fgl2, Foxp2, Fpgt,
Fzd4, Gaa, Gatd3a, Gca, Gcdh, Gfra3, Ggact, Ggcx, Ggnbp2, Ghitm, Glt1d1, GM14744, Gmpr2, Gnat3, Golm1, Gpam, Gpd2, Gpkow, Gpt, Gpx2, Gramd2b, Gstm3, Gstp3, H6pd, Hacd2,
Hadha, Hadhb, Hamp, Hbs1l, Hdc, Hey1, Hibch, Hmgcl, Hmgn3, Hpf1, Hpgd, Hscb, Hsd11b1, Hsd11b2, Hsdl2, Hsp90ab1, Hspa4l, Hspb1, Hspd1, Hspe1, Hyal3, Ica1, Id2, Idi1, Ifitm3,
Ift25, Ift57, Igfbp2, Igfbp3, Igfbp5, Il1r1, Immt, Impa2, Impact, INF2Q, Inhbe, Ino80c, Insig2, Ipo11, Ipp, Irs3, Isyna1, Itga6, Kgd4, Kifc3, KIS2, Klf7, Klhdc1, Klhl7, Krcc1,
Lamc2, Lcnl, Cdk1, Lemd3, Lepr, Lgals2, LOC100912041, LOC100912167, LOC100912469, LOC100912602, LOC102550606, LOC102550824, LOC683192, LOC684841, Lox, Lpcat3, Lpl, Lrif1, Lrp11, Lrp3, Lrpprc, Lrrc40, Lrtm2, Lsm8, Lztfl1,
Map2k6, Map7, Mapk15, Mapkapk5, Mblac1, Mcrip2, Mcu, Me1, Me3, Mecr, Med30, Med31, Mettl15, Mfsd2a, Mgat4b, Mgll, Mid1ip1, Mindy2, Miox, Mknk2, Mlxipl, Mme, Mmgt1, Mmp24, Mnd1,
Mpc2, Mrpl15, Mrpl38, Mrpl47, Mrpl49, Mrpl51, Mrps18c, Mrps9, E2f2, Mttp, Mturn, Mup4l1, Mybl1, Myo1c, Nap1l1, Nckap1l, Ncoa7, Ndufa3, Neu2, Ninj2, Nipal2, Nob1, Nol3, Npdc1, Nsmce1,
Nt5dc1, Nubpl, Nucb2, Nudcd1, NUDT10, Nudt6, Nudt8, Nupr1, Nutf2, Obp3, Ociad2, Odf2l, Ogdh, Oma1, Onecut2, Orc3, Osbpl3, Oxsm, Pank1, Pank2, Papss1, Parvb, Patj, Pbsn, Pcid2,
Pcp4l1, Pctp, Pdcd4, Pdhx, Pdk2, Pdrg1, Pdzrn3, Perp, Pex11a, Pex19, Pfkfb1, Pgrmc2, Pheta1, Phgdh, Phtf2, Pik3c2g, Pitrm1, Pkdcc, Pla1a, Pla2g12a, Plaat1, Plcxd2, Plekhb1, Plgrkt, Plin2,
Pnn, Pnpla3, Polg2, Pon3, Popdc2, Pparg, Ppid, Praf2, Prpsap2, PRSS43, Psat1, Psip1, Psma1, Psma4, Psma7, Psmb7, Psmb8, Psmc6, Psmd1, Psmd14, Psmd2, Psme1, Pter, Ptgfrn, Ptprk,
Ptprn2, Pts, Pycr2, Pycr3, Qpct, Qprt, Rab14, Rabl2, Rangrf, Rap2c, Rbis, Rbm39, Rcan1, Rdh14, Rdh5, Rell1, Resp18, Rhebl1, Rhoxf5, Ripply1, Rnf128, Rnf141, Rnls, Rogdi, Rpa1,
Rpia, Rps6ka5, Rpusd4, Rt1-ec2, Rtn4, Rtn4r, Rtp3, Samm50, Sbspon, Scarb1, Scd, Scn1b, Scpep1, Sdc1, Sdc4, Selenow, Serpina7, Sesn1, Sfxn5, Sgcb, Sh2d4a, Sirt3, Siva1, Slc13a4, Slc17a3,
Slc17a4, Slc22a4, Slc25a15, Slc25a20, Slc27a1, Slc30a6, Slc39a10, Ca1, Slc46a1, Slc4a4, Smim1, Smoc1, Snx10, Snx11, Xdh, Sorl1, Spin2b, Spink1, Spmip11, Sri, Srsf4, Srsf9, Ssbp3, Ssx2ip, Stac3,
Stambpl1, Stard3nl, Stx17, Suclg1, Sugct, Sync, Tamm41, Tango2, Tardbp, Tbc1d9, Tc2n, Tcea3, Tcerg1, Tcirg1, Tdp2, Tefm, Ten1, Tfpi, Thnsl1, Thrsp, Timm10b, Timm21, Tiparp, Tmbim7, Tmed3,
Tmem106b, Tmem14c, TMEM167, Tmem17, Tmem184c, Tmem33, Tmem52, Tmem64, Tmem86a, Tmem87b, Tnfrsf9, Tom1l1, Tom1l2, Tomm5, Tomt, Top2a, Trmt10b, Tsfm, Tspan8, Tspo, Ttc32, Tusc3, Tyro3, Tyw1, Tyw5,
Ube2c, Ube2i-ps4, Ubxn8, Ugp2, Ugt2b1, Ugt2b34l1, Urad, Usf2, Usp46, Usp8, Usp9x, Vars2, Vegfb, Vezt, Vldlr, Vnn1, Vps13b, Vwa8, Wdr13, Wfdc21, Wfdc3, Xk, Xpnpep2, Yars2, Ypel3,
Zbtb21, Zdhhc2, Zfhx4, Zfp213, Zfp386, Zfp455l1, Zfp654, Zfp869, Zfp874b, Zfp958l1, Zftraf1, Zmat1, Zmym6, Znf846, Zwint
